Gene list: BRD-K45272675
Species: Homo sapiens
Database: Harmonizome dataset LINCS L1000 CMAP Chemical Perturbation Consensus Signatures
Set type: small molecule perturbation
Association: gene-small molecule associations by differential expression of gene following small molecule perturbation
Measurement: gene expression by L1000 assay

Increased expression (257):
MMP12, RPS15A, RPS6, RPS3A, KAT8, SMARCD2, COL1A2, ARF5, CLCA1, LSM4, MS4A5, BOLA1, PALLD, IGFBP5, HOXB9, SLC5A7, PPP4C, CLDN4, WNT5A, MUC4, KLF4, HCP5, RPL22, OLFM1, IGFBP3,
IL10RB, VIPR2, VSTM4, PDCD6, RPS21, MECR, FCGBP, SYK, STX4, CR2, PLP2, DOP1B, TUBA8, IFT56, FUT2, FCER2, GEMIN8, NEURL1, PYY, GPA33, MAX, COA3, HLA-DRB6, PTPRF, SPACA9,
SUSD4, PRRX1, LYRM9, CLEC7A, TUBA1A, NCBP2, GJA1, ABHD11, CRB1, FRK, ATOH1, RAB11FIP1, CD209, CD1C, USP20, CXCL3, WTAP, PRR14, HOXB7, TSNAXIP1, USE1, SV2A, PIP5K1A, HDAC2, HMGCL,
ADTRP, IQCE, GALT, ZSCAN31, PPP1R7, HOXD10, FIG4, CDH17, CBY1, CD1B, TMBIM1, MCOLN3, FILIP1L, RAB8A, PLEKHO1, CASP5, CYP26B1, RPS13, HLA-DMB, MZT2A, RENBP, LRRC23, PSMB2, DSPP, EEF1A2,
PARP16, FBXO40, COL4A3, MKS1, TTLL3, GTF2H4, PDE9A, COL1A1, DCAF10, RPA2, BCKDK, PSMC6, CEMIP, RARRES2, AEBP1, HEMK2, HOXD9, MTF2, TLR5, ZNHIT1, LRRC1, CAND1, PLA2G3, FPGS, FBXO42,
TPSG1, WDR70, MRPL40, MRPL12, SURF1, KDM5D, CCNO, CCR6, PLA2G4C, SULF1, ZNF185, SGK2, C5AR1, NQO1, TNFRSF14, EPHA1, BBOF1, COPS6, EBNA1BP2, ACTA2, CNKSR1, DYNC2LI1, SLC18A1, RNF146, MAOA,
HOXB6, MEAF6, KLHL27, ELP4, SLC25A11, ZNF576, CD1A, CEBPG, ANKZF1, BCL7A, IFT140, MRAS, IRAK4, CUEDC2, ADAM5, SEC23A, SEMA3C, ZFPM2, DNAH7, TBX10, DNAAF5, ZNF606, CR1, MAP2K6, CAMK1D,
RAD51B, CALU, FGF17, EFNA3, SPSB1, PHEX, SPA17, HTR1E, TMEM106B, ARMC9, GPR35, RHOC, IGLL1, SIDT1, CA9, CFAP410, NDUFB11, RAB31, EGLN3, TINF2, BUD31, SLC2A1, RALGDS, ZNF324B, IFT70A,
SNAPC1, MIR600HG, SNX2, PPCS, THAP3, HLA-DMA, PSMC4, AAGAB, EPS8, PGLS, BIRC5, CENPX, RUSF1, MBD5, ABHD8, TOP2A, HILPDA, TYROBP, WDR13, ERI3, ZSCAN5A, QRSL1, TMEM187, GNA15, CD44,
AP1G2, SPI1, CYP4F12, SSX3, ARHGEF10L, EPS8L3, TIPRL, CCR7, MRPL17, FABP6, MAFB, CMTM6, ERCC8, SNRPN, MAN2B1, ACADS, TCIRG1, RAB25, RFX2, A4GALT, EFNA4, LOX, ZSCAN18, JMJD7, SERGEF,
CBFA2T3, NEK11, P2RX2, SFMBT1, BEST2, ZMYND10, SPAG8

Decreased expression (398):
LRAT, AFM, ALDH8A1, LPAR4, PABPC3, SLC16A2, PAH, SLC22A1, LGMN, QPCTL, IMPG1, ZNF81, SLC11A2, GYS2, CRHBP, GLYAT, MS4A2, CORO2B, G6PC1, BHMT2, ANGPTL3, SERPINA4, KERA, KL, EPRS1,
CNTN6, SLC7A2, PRG4, BHMT, NIN, CYSLTR1, GADD45A, RAVER2, APOF, PBLD, APC, HAO2, SLC22A6, MOG, PIP4K2A, CADPS, RPA4, BPESC1, GBA3, RPN2, CNMD, GPR75, MC4R, F13B, ZNF780B,
AKR1D1, HGFAC, TAC1, PTPRD, SLC13A3, APOM, KLKB1, TBR1, KIF21B, MAN2A1, PHF24, GOT2, LECT2, NACA, GLS2, ACOXL, TNFRSF10B, CYP3A43, DPYS, TAT, NME1, RBM19, HERC4, SLC12A1, KLRG1,
IKZF3, PTPN11, PUM3, MIA2, IL1RAPL1, SLC13A1, NRG1, PPP2R2B, MSRA, TRPV5, MATN3, NOX3, GLRA3, XCR1, MCF2L2, KNL1, ST8SIA3, KIF13B, GPM6B, RUNX1T1, PPIA, RPL19, DST, PPP1R16B, ZNF674,
CLCA3P, SERPINB10, OR11A1, EHHADH, DDX27, IFNA8, SLC2A2, DAZL, ADM2, FCGR1A, PRG2, CYP2A6, TTC28, ARHGEF12, SLC34A1, SCN11A, TLL2, HAO1, LPA, YTHDC2, CYB5R2, PRKCQ, FKBP11, RPL7A, ART4,
MST1, LMO2, TEX14, CYP4A11, ABCB1, CHML, RPS23, ADAM2, PROC, MYO9A, HNRNPA3P1, RASA1, C9, USH2A, HBE1, MYH15, PIGG, KBTBD11, ATP5F1A, SHBG, DHX15, IFIT2, NPHS2, DPPA4, SEMA3A,
TMPRSS15, CRYAA, SYCE1L, DHFR, MAML3, TRPM3, SOX5, SCRN1, RPS18, MLNR, USP53, SOX10, ARHGEF26, DHFRP3, ZNF682, CYP2C9, ZNF695, LARS1, TAC3, COL4A6, MYO7B, CRISP2, ESRRG, UBA52, DRICH1,
TNP2, NR1I3, NECAB2, STAU1, SLC22A2, ERC1, LPAR2, TGS1, RAPGEF2, UBE4A, SLC22A8, EPHA7, XRCC6, TNS3, IGHMBP2, ADCY10, HSP90AB1, CMKLR2, PDE6C, SNHG3, ADGRA3, PTH, THSD4, SLC17A1, PPBPP2,
AZGP1P1, TOX, MORC1, GABRA5, BRCA2, PLG, BMP5, PITPNM3, JADE1, RPL31, LGALS8, PLK2, PDE12, SLCO1B1, RPS24, LUC7L3, MVB12B, DKC1, GABRG3, DDX1, ZNF407, ITSN1, PPEF2, SCGB1D1, ORC1,
ARID3A, PRKN, COX7C, RPL32, NACA4P, PSME3IP1, USP2, ZNF208, DDX5, SERPINA7, KIF26B, ADH6, LRTM1, LRPAP1, HTR7, UMOD, SPP2, MAGIX, ALDH7A1, BTC, NARS1, OR2F2, AASS, MTMR9, BTBD18,
CCDC198, FOXD3, OSBPL9, CEP152, FAM193A, AKAP8, WNT10B, CHRM3, AFF2, ABCC2, SLTM, PDE6H, RPL37A, SOCS6, IL12RB2, TAS2R16, OR2S2, RNF4, ZRSR2, ADAMTS20, MBL2, MLH1, SPCS3, NAA16, CETN3,
ST3GAL6, CFL1, PTH1R, FRYL, RBPMS, EIF3L, GABRA2, PROZ, SKAP1, ETNK2, LINC00574, SLC43A1, GJC2, CUBN, TENM1, GALNT10, SLC4A10, ZNF80, PCGF3, FETUB, SOX3, RPL23A, HGF, SERPINI1, CYP7A1,
SLCO4C1, ZNF157, NTNG1, THPO, KCNV1, OPRK1, PRL, SLC2A9, CNGB1, SLC16A4, CLSTN2, SLC5A12, TM4SF1, CPEB3, ENTPD5, SRPK1, GCM2, SCARF1, PEX5L, ITGA9, MAPRE1, BBOX1, RPL21, GNRH1, SAP30L-AS1,
SRP14, BLTP3B, UBXN2B, RPS10, CHRDL1, F9, MRPS30, HSPA9, HMBOX1, ACSL6, VENTXP1, PMFBP1, KLF8, SPAG9, HTR2C, NEUROD2, PURG, NOCT, CRTC3, RPLP1, LGALS14, SERPIND1, CAMSAP1, RAB17, GNAT3,
PRDM1, PARK7, ZBED4, PRRC2C, NES, LPAL2, POU2F1, EDIL3, CDY1, YME1L1, MOBP, DEPDC5, CCDC144A, SLC22A13, RFPL1, CDK17, PPY2P, SHANK2, SLC22A4, CRX, KCNAB3, IFNA1, APLNR, UGT2B4, FKRP,
AMELX, CHST11, SLC38A4, DIAPH3, FAM131B, NR5A1, USP29, GTPBP4, FEZF2, NDUFAF7, LPAR3, AFAP1, A4GNT, GHITM, FRMPD1, DPP8, RAB9BP1, LDOC1, SH3TC2, SLC25A3, RDH16, MBNL3, SUV39H2
